Organism: Homo sapiens
Source: Enrichr library LINCS L1000 Chem Pert
Set type: genes differentially expressed after treatment with a drug or compound
Resource: https://clue.io/

Up-regulated or higher (117):
COL4A3, ATP6V0A2, PHKA1, TRAPPC6A, NR3C1, ANK1, NPM1, CD163, CDC42EP1, MYO1F, ARHGEF12, MVB12B, ITSN1, EPM2A, HSPG2, CEP76, NRIP3, LMX1B, CDC16, IGHM, PAH, RREB1, CYP2E1, ITGB5, ZNF10,
CPD, SMC3, ETS1, NPTN, RGS9, NRXN2, IGF1R, ATP1B1, TXNRD1, PTMA, CTNNAL1, AOX1, ADCY9, LRP3, YME1L1, CXCR4, MARS1, ATP6V0E1, PNP, PCBD1, CXCR5, LHX1, USP15, DIPK2B, RPA1,
PCNA, DNAJB4, CLCNKB, TJAP1, WSB1, AGL, PLCE1, TGM1, GAPDH, PATJ, PRDM2, KCNF1, MEAK7, PAX4, MACF1, LCN2, MLNR, LSM14A, OR10J1, MTCL1, UBR7, MPP3, NR4A2, EPS8L1, IGHMBP2,
PLXNB2, RNMT, TM9SF1, SLC27A3, REEP4, TOX4, TAF9B, KRAS, MLEC, KAZN, DYRK3, FOXM1, RBKS, KCNMA1, WDR7, SNAP25, ITPR1, KCNQ1, HTR5A, IFNAR1, BNIP3, POU3F2, ABCC6, NEMP1, KIAA0894,
KLHL35, TANK, CALCRL, PPP3R1, GNPAT, SNX11, LIN7A, CMAS, IREB2, WASHC3, NPEPL1, MPZL1, LGR4, KLHL22, ELOVL6, KATNA1, GMNN

Down-regulated or lower (50):
- ST3GAL5 (ST3 beta-galactoside alpha-2,3-sialyltransferase 5)
- HCG4B (HLA complex group 4B)
- CALCB (calcitonin related polypeptide beta)
- CLDN7 (claudin 7)
- ZNF287 (zinc finger protein 287)
- ADAM3A (ADAM metallopeptidase domain 3A (pseudogene))
- TOP2A (DNA topoisomerase II alpha)
- HADHB (hydroxyacyl-CoA dehydrogenase trifunctional multienzyme complex subunit beta)
- GGA1 (golgi associated, gamma adaptin ear containing, ARF binding protein 1)
- BMP2K (BMP2 inducible kinase)
- EHMT1 (euchromatic histone lysine methyltransferase 1)
- PPP1R17 (protein phosphatase 1 regulatory subunit 17)
- CYP4F11 (cytochrome P450 family 4 subfamily F member 11)
- ARPP19 (cAMP regulated phosphoprotein 19)
- CHD4 (chromodomain helicase DNA binding protein 4)
- MYDGF (myeloid derived growth factor)
- DEPDC1 (DEP domain containing 1)
- BABAM2 (BRISC and BRCA1 A complex member 2)
- CYB5R4 (cytochrome b5 reductase 4)
- DEXI (Dexi homolog)
- CSH1 (chorionic somatomammotropin hormone 1)
- DBR1 (debranching RNA lariats 1)
- MELK (maternal embryonic leucine zipper kinase)
- EPHA7 (EPH receptor A7)
- PRKAR1B (protein kinase cAMP-dependent type I regulatory subunit beta)
- HSD17B12 (hydroxysteroid 17-beta dehydrogenase 12)
- CPS1-IT1 (CPS1 intronic transcript 1)
- CALD1 (caldesmon 1)
- PRB1 (proline rich protein BstNI subfamily 1)
- AFM (afamin)
- CCL5 (C-C motif chemokine ligand 5)
- EEF1G (eukaryotic translation elongation factor 1 gamma)
- NXT1 (nuclear transport factor 2 like export factor 1)
- CPS1 (carbamoyl-phosphate synthase 1)
- CSTF1 (cleavage stimulation factor subunit 1)
- ADCY2 (adenylate cyclase 2)
- HLTF (helicase like transcription factor)
- ATF7IP (activating transcription factor 7 interacting protein)
- SLC38A6 (solute carrier family 38 member 6)
- GPATCH8 (G-patch domain containing 8)
- AKR1C1 (aldo-keto reductase family 1 member C1)
- GSDME (gasdermin E)
- GOLPH3L (golgi phosphoprotein 3 like)
- ADM (adrenomedullin)
- DHRS2 (dehydrogenase/reductase 2)
- HCN2 (hyperpolarization activated cyclic nucleotide gated potassium and sodium channel 2)
- DEPDC5 (DEP domain containing 5, GATOR1 subcomplex subunit)
- EDNRB (endothelin receptor type B)
- PRKACA (protein kinase cAMP-activated catalytic subunit alpha)
- CREBBP (CREB binding lysine acetyltransferase)

Gene set: CPC002 HA1E 24H-deoxycorticosterone-10.0
